Gene list: CPC014 PC3 24H-hy-70044-10.0
Species: Homo sapiens
Database: Enrichr library LINCS L1000 Chem Pert
Set type: genes differentially expressed after treatment with a drug or compound
Resource: https://clue.io/

Up-regulated or higher (34):
- CDC14B (cell division cycle 14B)
- H2AC11 (H2A clustered histone 11)
- CEBPD (CCAAT enhancer binding protein delta)
- DCAF11 (DDB1 and CUL4 associated factor 11)
- ABI3BP (ABI family member 3 binding protein)
- DCAF6 (DDB1 and CUL4 associated factor 6)
- BAX (BCL2 associated X, apoptosis regulator)
- TMEM230 (transmembrane protein 230)
- HLA-DRA (major histocompatibility complex, class II, DR alpha)
- ARTN (artemin)
- SMC1A (structural maintenance of chromosomes 1A)
- CBFA2T2 (CBFA2/RUNX1 partner transcriptional co-repressor 2)
- GNB5 (G protein subunit beta 5)
- H2BC8 (H2B clustered histone 8)
- DSG2 (desmoglein 2)
- AFF1 (ALF transcription elongation factor 1)
- NOTCH1 (notch receptor 1)
- COPS8 (COP9 signalosome subunit 8)
- SYNGR3 (synaptogyrin 3)
- GZMK (granzyme K)
- NAXD (NAD(P)HX dehydratase)
- AMDHD2 (amidohydrolase domain containing 2)
- CHRDL1 (chordin like 1)
- C6orf62 (chromosome 6 open reading frame 62)
- APMAP (adipocyte plasma membrane associated protein)
- CCND2 (cyclin D2)
- ENPP1 (ectonucleotide pyrophosphatase/phosphodiesterase 1)
- DPM3 (dolichyl-phosphate mannosyltransferase subunit 3, regulatory)
- APOE (apolipoprotein E)
- BCL7C (BAF chromatin remodeling complex subunit BCL7C)
- FRS2 (fibroblast growth factor receptor substrate 2)
- ABCA1 (ATP binding cassette subfamily A member 1)
- ABI2 (abl interactor 2)
- PIN1P1 (peptidylprolyl cis/trans isomerase, NIMA-interacting 1 pseudogene 1)

Down-regulated or lower (18):
ACTR5, AKT1, ATP6V1D, ATP8B4, CDKN2D, CLDN7, EED, EIF4EBP1, EIF5A, FERMT2, GTF2A1, GUCY1A2, IDS, JMJD6, LHX1, PTPRC, STAT5B, TFDP1
